GSE149468 Fasting-2Hrs Mm Liver
Homo sapiens, Enrichr library Diabetes Perturbations GEO 2022

Study: GSE149468
Set type: genes differentially expressed in disease samples or models against controls
Resource: https://appyters.maayanlab.cloud/#/Gene_Expression_T2D_Signatures

Up-regulated or higher (194):
ACTA1, ACTG2, ACTL6B, ADAMTS8, ADGRB3, ADGRG4, ALPI, ALPK3, ANO5, ASB10, ASB15, ASTN1, ATP2A1, B3GALT2, B3GNT7, BCL6, BEAN1, BLM, BNIPL, BTBD16, CACNA2D4, CASQ2, CD69, CELF6, CFAP53,
CHADL, CHL1, CHRNA4, CHRNA5, CHST10, CKM, CKMT2, CLCN1, CLEC3B, CLIC3, CLSTN3, COL28A1, COX6A2, CPA1, CR2, CSPG4, CYP7A1, DBNDD1, DCLK3, DCSTAMP, DLEC1, DMBT1, DNAH11, DPP6, DSCC1,
DUSP13B, EBF1, ECT2L, EEF1A2, FABP3, FAM181B, FASN, FER1L6, FFAR1, FGF10, FOXR1, FRRS1L, FST, GABRA2, GABRQ, GALNTL6, GDF11, GJA5, GLRA3, GPNMB, GPR17, GPR84, GRIN1, GRIN2B, GUCA2B,
HMGCR, HOXB1, HOXC9, HPCAL4, HSF5, IDI2, IGDCC4, IL12RB2, IL33R, JPH2, KCNAB1, KCNMA1, KCTD14, KISS1, KLHL32, KRT20, LCT, LDB3, LEFTY1, LRRC2, LRRC23, LRRC27, LRRC8E, LRRTM4, LY6D,
LYPD1, LYPD8, MB, MFAP5, MID1IP1, MKX, MNS1, MOBP, MUC2, MUC3A, MUC6, MVD, MYBPC1, MYBPC2, MYH1, MYH2, MYH4, MYL1, MYL2, MYO1A, MYO7B, MYOT, NDNF, NEFH, NETO1,
NKX2-6, NMNAT2, NTRK1, PCSK2, PIP5K1B, PKDREJ, PLA2G4E, PLA2G4F, PLCH2, PLN, POU3F4, POU5F2, PRAP1, PRKG2, PTCHD4, PTPRO, PTX3, PVALB, R3HDML, RGR, RGSL1, RNF43, RUNX3, RYR1, SACK1F,
SATB2, SCRN1, SERINC4, SFMBT2, SH2D1A, SH3BGR, SH3RF3, SLC1A4, SLC24A4, SLC26A4, SLC35F2, SLC44A4, SLC52A3, SOX8, SPO11, SPRN, SREBF1, SRL, SRSF12, SUCNR1, SYNPO2L, TARM1, TCAP, TCF24, TFAP2B,
TFAP2C, TGFB2, TMEM130, TMEM253, TMPRSS11D, TMPRSS4, TNNC2, TNNI2, TNNT3, TPTE, TRANK1, TRDN, TRIM52, TRIM63, TSC22D1, TTN, USH1G, XIRP2, YPEL4

Down-regulated or lower (186):
A4GALT ACHE ADAMTS17 ADNP ALPK1 ANGPT1 APBA1 ARHGAP22 ARMC2 ARNT2 ATG9B AUNIP B3GALNT1 B3GALT1 BARD1 BCL2L15 BNC1 CALY CAPN12 CCKAR CCL2 CCL3 CD3E CD5 CD80
CDH15 CDH7 CEP126 CHAC1 CHRM3 CISH CLDN6 CLDN8 CLEC4D CNTN1 COX6B2 CSF3R CXCL1 CXCL2 CYFIP2 CYP26B1 CYSLTR2 DISC1 DLK2 DNAAF3 DUSP4 ECT2 EDA2R EFHD1 ELFN1
EPHA4 ERCC6L ERP27 ESM1 ESPN F13A1 FAM107A FAM167A FAM169A FAM229A FFAR4 FGF12 FMR1NB FOS FOXQ1 FOXS1 GALNT3 GDF9 GDPD1 GLI1 GNAO1 GPR173 GPR35 GPR55 GPR68
GUCY1A2 HAVCR2 HCST HEYL HMGCLL1 HRH2 IGFLR1 IKZF4 IL1R1 IL1RN INHBB IZUMO1 JAZF1 JDP2 KIF17 KLHL10 KRT13 LAMC2 LCN2 LMOD2 LPAR3 LPIN1 LRRC49 MACC1 MAG
MAP3K8 MBP MCEMP1 MEX3B MGARP MGAT3 MMP27 MMP7 NANP NFIL3 NLRP3 ONECUT1 ORM2 OSGIN1 OVOL1 PADI4 PAK6 PCDHB9 PCDHGC3 PDK3 PIWIL4 PLCL1 PLEKHH1 PPFIA3 PPP1R3G
PRDM16 PROK1 PRR22 RAB33A RAD54L RELB RFX2 RGS4 RGS7 S100A8 S100A9 SAA1 SAA2 SARM1 SCARA5 SCIMP SDR16C5 SEBOX SERPINA5 SFRP5 SHISA7 SLC13A5 SLC25A30 SLC25A31 SLC2A10
SLC37A1 SLIT1 SOCS2 SOCS3 SPATS2L STEAP4 SULT1E1 SUSD3 SYCP2 SYNGR1 TGM4 THBS1 TIFA TLR2 TMEFF1 TMEM100 TMEM163 TMEM255A TNFRSF13B TNFRSF9 TNFSF14 TPX2 TRAIP TRIM46 TUB
TUBB1 TWIST1 UBTD2 UGT1A8 UGT2A2 VPS37D WSCD1 XCL1 ZBTB9 ZCWPW2 ZFP82
